GSE181003 1 V 2 SELINEXOR HUMAN
Homo sapiens, Enrichr library RummaGEO DrugPerturbations 2025

Study: GSE181003
Set type: genes differentially expressed after treatment with a drug or compound
Resource: https://rummageo.com/

Up-regulated or higher (602):
A2ML1, AACS, ABCC1, ACADSB, ACD, ACOD1, ACSF2, ACSL1, ACTA2, ACVR1B, ADA, ADARB1, ADCY9, ADGRA2, AFF3, AHNAK, AKAP9, ALDH1A3, ALDH2, ALDH3B1, AMN, AMZ2, ANKRD33B, AP1G2, AP5B1,
APBA2, APLP2, APOC2, ARHGAP35, ARHGEF3, ARID4A, ARRB1, ARRDC3, ARSD, ASAH1, ATG13, ATG2A, ATM, ATP8B4, B4GALT5, BARX1, BBC3, BBS2, BEX2, BHLHE40, BIN2, BIRC6, BLTP1, BMF, BST2,
BTAF1, BTBD2, BTBD9, BTG1, BTG2, C11orf21, C1orf54, C1RL, C3, CA2, CACNA1E, CALB2, CALCOCO1, CARD8, CCDC142, CCDC88B, CCNA1, CCNB1IP1, CCNDBP1, CCNG2, CCR2, CD37, CD38, CD55, CD68,
CD70, CD84, CDC42EP3, CDC50A, CDK18, CDON, CDPF1, CEBPA, CEBPD, CEPT1, CERCAM, CES1, CFLAR, CHCHD7, CHI3L1, CHLSN, CHMP1B, CHST12, CHST13, CISH, CLCN7, CLK4, CLSTN3, COG5, COL23A1,
COL6A3, COLGALT2, COMMD6, COQ8A, CPT1A, CREBRF, CREG1, CSF3R, CSPG4, CTC1, CUL7, CXCR4, CYFIP2, CYTIP, DCAF8, DDX17, DENND5A, DGKA, DLX2, DNAJC4, DNAJC5, DOCK5, DOCK6, DQX1, DRAM1,
DRAM2, DSCAM, EEF1A1, EEF2, EIF3A, EIF3E, EIF4A2, EIF4B, EPB41L3, EPHB3, EPS8L2, ERAP1, ERCC6, ERV3-1, ETV6, EVI2B, EVI5L, EVL, EVPL, EXOC3, EXOC4, EXOC6B, EZH1, FAM117A, FAM228B,
FBXO41, FCER1A, FCER2, FCGRT, FDXR, FES, FIG4, FILIP1L, FLNA, FLNB, FLT3, FNBP1, FNDC3B, FOSL2, FOXK1, FOXN3, FRAT1, FRY, FTH1, FUCA1, FURIN, FUT4, FXR1, GAA, GAB2,
GARRE1, GAS6, GAS7, GBGT1, GDF15, GFI1, GGA2, GHR, GJA3, GLUL, GLYAT, GM2A, GMPR2, GNG2, GNG7, GNS, GOLGA8A, GOLGA8B, GOLGB1, GP1BA, GPCPD1, GPR18, GPR35, GPT, GRIN2D,
GRINA, GRN, GSN, GSTM2, H2BC12, H6PD, HADHB, HAL, HBP1, HCLS1, HDAC10, HELB, HIPK3, HLA-B, HLA-DMA, HOMER2, HOMER3, HSH2D, HSPA4L, HSPG2, HYAL3, ICAM3, ICOSLG, IDS, IDUA,
IFIH1, IGF2R, IL13RA1, IL17RA, IL21R, ILRUN, INHBA, INPP4B, IQCN, IRF2BP2, IRF8, IRF9, ITGA7, ITPR1, JAG1, JMY, JUP, KBTBD11, KCNA3, KDM2A, KDM3A, KDM4B, KDM5B, KIAA0930, KLF13,
KLHL24, KRT8, KSR1, LAMP5, LAP3, LAPTM5, LATS2, LGALS1, LGALS9, LIF, LILRB1, LINGO3, LMO2, LMO4, LOXL4, LPXN, LRBA, LRG1, LRRC37A2, LRRC41, LY86, LYG2, LYST, LYZ, MAGED2,
MAN1B1, MAN2A2, MAN2B1, MAN2C1, MAPK14, MAPK1IP1L, MAPK8IP3, MARVELD1, MAVS, MBOAT7, MBTD1, MDM2, MDM4, METTL9, MEX3A, MGRN1, MIA3, MIB2, MIMS2, MINK1, MLXIP, MPO, MRC2, MS4A4A, MS4A6A,
MS4A7, MSN, MTSS2, MVB12B, MVP, MXD1, MXD4, MXI1, MYB, MYH9, MYO1G, MYOF, MYORG, MZF1, N4BP2L1, NACA, NAV1, NBPF10, NBPF14, NCALD, NCF1, NCKAP1L, NCOA4, NCSTN, NDFIP1,
NDFIP2, NDRG1, NEK8, NFAM1, NFAT5, NFKB2, NFXL1, NIPAL2, NIPSNAP1, NKTR, NOG, NOP53, NOTCH1, NOTCH2, NR1H2, NTPCR, NTSR1, NUDCD2, NXF3, OGA, OGT, OPTN, OR6B1, ORAI3, P2RX1,
P2RX7, P2RY2, P2RY8, PARP10, PARP4, PBXIP1, PCMTD1, PCYOX1, PDCD4, PDCD6IP, PDLIM1, PDPK1, PELI2, PELI3, PGGHG, PGPEP1, PHF21A, PHLDA3, PIGG, PIKFYVE, PIWIL4, PLAC8, PLAG1, PLAU, PLCB2,
PLD3, PLEC, PLEKHA6, PLEKHM3, PLIN4, PLK3, PLOD1, PLPPR2, PLPPR3, PLXNA3, PNISR, PNKD, PNPLA4, PNPLA7, PNRC1, POLH, PPARA, PPDPF, PRAM1, PRCP, PRDX5, PREPL, PREX1, PRKCB, PROB1,
PRSS57, PSD4, PTPRE, PXK, PYHIN1, QARS1, QPRT, QSOX1, RAB31, RAB37, RAB3D, RAB40B, RAB5B, RABGAP1L, RALGAPA2, RCSD1, REEP6, RESF1, RET, RINL, RMND1, RNASET2, RNF130, RNF24, RPL15,
RPL18A, RPL19, RPL23, RPL26, RPL30, RPL32, RPL34, RPL39, RPL5, RPL9, RPLP0, RPS27L, RPS3A, RPS4X, RPS4Y1, RPS6KA1, RPS8, RRM2B, RSL24D1, RXRA, S100A4, S100A6, SAMHD1, SARDH, SCO2,
SEC14L2, SEC31B, SEL1L3, SELPLG, SEPTIN6, SERINC2, SERINC3, SESN1, SETDB2, SEZ6L2, SFRP1, SFTPA2, SGK3, SH3BGRL, SH3KBP1, SH3TC1, SIGLEC7, SIPA1L3, SIRT2, SKI, SLC12A6, SLC12A7, SLC16A9, SLC25A37, SLC35E2B,
SLC43A2, SLC44A1, SLC45A4, SLC5A3, SLC75A1, SLC8B1, SMOX, SORCS2, SORL1, SPG7, SPNS2, SPRYD4, ST13, ST6GAL1, STARD7, STAT2, STAT3, STK11, STK4, SUMF1, SUMF2, SUN2, SYCP2L, SYF2, TARBP1,
TBC1D10C, TBC1D16, TBC1D17, TCTA, TCTN1, TDRD7, TGM5, THEM4, TMEM116, TMEM120B, TMEM127, TMEM14C, TMEM205, TMEM43, TMEM9, TMSB4X, TNFRSF10B, TNFRSF10D, TNFRSF1B, TNFSF9, TNKS, TNXB, TOMM7, TOP1MT, TP53,
TP53INP1, TPPP, TPR, TPT1, TRAPPC6A, TRERF1, TRIM13, TRIM16, TRIM22, TRIM25, TRIM38, TRIM8, TRMT61B, TRPM2, TRPM4, TRPV1, TRPV5, TSC1, TSC22D1, TSPOAP1, TTC14, TTC17, TTC28, TVP23C-CDRT4, TXNIP,
UBA7, UBAC2, UNC13B, USP48, USP53, VAMP2, VAT1L, VENTX, VPS13B, VPS13C, VSIR, WBP1L, WDR26, WDR27, WDR31, WDR48, WDTC1, WNT7B, WSB1, XPC, XPO1, YBX3, YJEFN3, YPEL5, ZBED6,
ZBTB7B, ZFP36L2, ZFR, ZFTA, ZKSCAN3, ZKSCAN8, ZMAT3, ZMYM4, ZNF117, ZNF205, ZNF217, ZNF276, ZNF337, ZNF358, ZNF385A, ZNF44, ZNF445, ZNF561, ZNF627, ZNF629, ZNF646, ZNF664, ZNF70, ZNF736, ZNF778,
ZSWIM4, ZSWIM8

Down-regulated or lower (1505):
SHMT1, RPL39L, WDR1, ANP32A, HAUS6, KNL1, SLC22A23, NUDT21, PAXIP1, XRCC2, CDC25C, DNAJC9, UBA1, FAM133B, RTRAF, DBF4, DUS3L, PBK, MIPEP, SLC52A2, SLF2, LRIG1, CCT7, CDKN2C, TMEM268,
ITPK1, PSMC1, ASH2L, UBE2S, TRIB3, NNT, HSPA8, CACTIN, TCHP, SPAG1, ABCB8, MRPL3, UBE2N, ELOVL5, MSTO1, HNRNPD, KIFC1, CCDC86, SART3, PAXBP1, TMBIM4, SAAL1, CPAP, RPE, HACL2,
EIF3B, NXT1, NDUFS7, DNMT1, SLC25A13, RNASEH2B, CSTF2, PITRM1, DHCR24, STC2, CORO1C, PPP2R1A, DEK, MALSU1, SYNCRIP, SAFB2, APBB1IP, PPFIA1, WDR90, PUF60, SAPCD2, AARS1, FANCD2, FTSJ1, MAPK9,
NAA20, SLC31A1, SMC4, SOAT2, CPSF7, NIBAN1, LDHD, HNRNPDL, ATAD2, SPCS1, SEPTIN9, TUBB6, TAF5, NHP2, CTU2, PAK4, DCK, PCDHGC3, CKAP2, KIFBP, RFLNB, TIMM44, TANK, INAVA, EPB41L2,
NDUFS3, CDCA7, KIF20B, HSPA14, HIRIP3, RFC3, HTATSF1, NPM3, ENO1, RBX1, NUP210, HMGA1, EIF2B5, CCT6A, TAGLN2, MED4, PSMD9, NDUFS1, GRWD1, MCMBP, YWHAE, AP4E1, TIMM23, CALM2, GOLT1A,
TUBG1, NUCB2, POLA2, PUM3, MTBP, RAP1B, AAAS, GLRX5, NEIL3, SRSF10, GNB4, PANK4, HNRNPA3, RUMY4, POLD2, PSAT1, BIRC5, HNRNPR, BMS1, KDELR2, RAP1GAP2, UBB, CCSAP, GINS4, EIF4EBP1,
HOXA10, GARS1, GTF2F1, NDC80, MMS22L, CEP55, HMGCS1, CBX3, DDX46, IQGAP1, RBM14-RBM4, IDH2, EIF2S2, RRM2, SNRPC, PCLAF, SRSF6, MCM5, MPHOSPH10, NDUFA3, MRPL49, SNRPB2, NME2, PSMD2, TUBB,
MCM7, BUB1, ALYREF, SRRT, SRP9, NUP93, GEN1, YJU2, SLC39A7, POU3F2, PNO1, CYCS, TSEN15, SEPTIN11, TARS1, CHUK, SLC25A17, C8orf76, RBBP7, RAN, HOOK2, FERMT3, ARF1, NSMCE4A, C11orf58,
RBMS1, PTMA, NUP37, ATAD3A, CIP2A, PARK7, HMGB2, FOXRED2, TGFB1, EZR, DDX1, EBNA1BP2, EIF4E, TK1, PLK1, PPIF, PDIA4, PBRM1, CPEB2, TIMM17A, ARPC4-TTLL3, C21orf58, TFRC, MRPL20, MFN2,
HNRNPA2B1, CIAPIN1, TXNL4B, TIMELESS, TXNDC5, SRMS, CTDSP1, GTSE1, NOP56, ARPC5L, THOP1, HGH1, JPT2, CBR4, EIF4G2, BORA, SLF1, PDCL, PPIH, EIF4A3, CKAP5, CASP8AP2, EMILIN1, USP5, EWSR1,
CAPRIN1, DERL1, XPOT, RAD51AP1, UCHL5, IPO11, PKNOX1, SEPTIN7, PSMA1, ARPC1B, UQCRC1, C1QBP, SMN2, STMN1, PRIM2, GHITM, ANKMY2, UFD1, RAD23B, WDR62, RNF4, CENPX, PSMB2, GPT2, CKS2,
ADI1, DOT1L, XBP1, SFPQ, EIF3I, TKT, UBE2C, MTCH2, SMYD5, AKR1B1, IWS1, KANK2, YARS1, NUDT15, MCUB, GGH, NUDC, GNAI2, RRP15, LSM4, PTPRA, PTGES3, NDUFAF1, SUCLA2, SMG5,
ELOA, DBR1, NOC2L, IMP4, POLR1A, LSM14B, RNF187, NR2C2AP, COMMD4, HNRNPM, CDC20, RUMY3, SCMH1, EPRS1, TOR3A, TACC1, ZMYND19, MDC1, HASPIN, PRKAA1, VCP, AAGAB, HAT1, ZDHHC6, GNL2,
KHSRP, HSPBP1, HMGB1, MEIS2, NOL7, DNAJA2, GABPB1, SGO2, KANSL1, MAPK1, MSH2, APEH, BATF3, SEM1, CARM1, TMEM33, INF2, DAZAP1, VARS1, BCCIP, TROAP, PSMB3, UBE2T, PDF, BRIX1,
TMEM106C, SEPHS1, SOAT1, CDC25A, NUCKS1, CENPU, HNRNPU, PPP1R8, PSMB10, PYCR3, BARD1, DDX51, BMP8B, ANLN, SHMT2, MTX1, PRMT5, UBE2J1, SND1, VDAC1, CDK5RAP2, SUMO2, L3MBTL2, GOLT1B, SNRPF,
SLC35B1, MRPL58, CD163L1, NUP205, SPDL1, THOC3, MAGOHB, KIF18B, PRMT3, CMC2, DPEP3, AURKAIP1, POLE3, PHB1, TUBGCP2, PRR11, GLO1, EIF3C, BOLA3, PHF19, COPE, RUMY2, RTCB, EFTUD2, PPP1R10,
ABHD12, SLC38A5, SHLD2, SLK, PRDX3, ELP6, YBX1, JADE1, NOP10, PPM1G, MAP3K4, NOLC1, LAMTOR2, PNPT1, NUDT5, TTK, SSRP1, PACSIN2, PSMD14, PFKP, PRPF19, ALDH16A1, NDUFS6, CHTOP, PIF1,
MRPS26, GTF3C5, ASPM, PCBP1, PTBP1, HACD1, S100A9, TESC, ZNF521, OIP5, DPY19L1, ARL6IP6, KCNAB2, NRGN, TTC1, OGDH, DHX33, EIF4EBP2, MND1, NEK2, SPC24, SSBP1, ESYT2, POLR1F, RPS19BP1,
ODF2, SS18, NUP35, POLR2G, PTPN18, UXT, PGAM5, HCFC1R1, GOLIM4, TMPO, SNRPA1, PCBP2, MTHFD1, TNPO1, EIF4H, CKAP2L, CNOT1, TXNDC17, FAM168B, PPIA, PSMA6, DYNLL2, CDK1, PGM2, CDK2AP2,
ZCCHC8, SRSF2, GINS3, TTI1, DOHH, INSIG1, CCDC34, PAXX, CNDP2, PSMA2, PPIL1, MCM4, MTFP1, SLC25A15, YRDC, UBE2D3, ASMTL, SURF4, IARS1, RPIA, COQ2, GABRA4, HSP90AA1, PDZD2, CILK1,
HACD3, BTBD6, NUP43, CDCA8, NUP155, MRPL17, VEGFA, XPO7, THRAP3, SLBP, FZR1, MRPL18, WDR18, PLEKHJ1, TMEM214, DNPH1, U2AF2, PSMD6, CLSPN, FUBP1, RNPS1, H2AZ1, DYSF, CASP3, CS,
EPOP, USP7, SF3B5, AP2S1, CDC45, RNF220, COASY, EIF2S1, ESCO2, NIP7, H2AX, SDC2, DHDDS, GMPS, MTHFD2, HSPA5, MCL1, SPOUT1, CSK, NASP, PWP2, SDF2L1, FANCC, FABP5, BUB1B,
TIMCC, LSM5, PIK3AP1, HNRNPA0, UTP20, PSIP1, PHF14, PIGS, NDC1, NCAPH2, UCK2, REXO5, PFDN1, EXOSC10, CHCHD4, DEGS1, FASTKD5, GTF3C6, LARP1, POLD1, CDC123, URI1, PPIB, DHFR, CTSB,
ACTR3, FAM111A, MKI67, SSB, UBE2J2, GPAM, PSMC5, CPNE2, MCM6, RBMX, CDK13, DIAPH3, RECQL4, CHAF1B, SNRPA, MLH1, IRAK1, PLCXD1, PMVK, RBM10, AP1B1, FOXM1, ZSCAN5A, TAF2, LONRF1,
RNASE1, MZT2B, H2AZ2, PDRG1, DLGAP5, MRPS16, CHAF1A, COMMD8, CDK4, ZFAND2A, GORASP2, ILF3, ESPL1, ERI1, NOC4L, LBR, CENPE, SLC1A5, FEN1, ACTR1A, SGO1, COLGALT1, CDKN3, NPM1, FIRRM,
BUD13, ZDHHC5, KARS1, AK2, LRP11, ELOVL1, MMAB, KXD1, BOP1, SEH1L, LSM7, USP1, UBL4A, SHCBP1, ATP5F1C, RRAD, CCNI, AHSA1, UBE2V2, WDR76, CENPN, PIGW, PSMD13, RCC1, ELAVL1,
POLE, KIF22, TACC3, CHMP4B, RRP36, AKT1, HDLBP, ACSL3, AFG3L2, TRIM27, HSP90B1, SRSF9, DNAJA3, GNAS, KNSTRN, PSMD1, UBQLN1, YWHAH, DNAJA1, NETO2, EIF2B3, KMT5A, KIF21B, FOXRED1, RB1,
PPP2R2A, LEO1, MRTO4, XTBD1, MRPL57, VRK1, DNA2, RNASEH2A, SLC25A1, IQGAP3, MTERF3, PYCR2, KCNK5, CALR, SLC39A1, CCND3, RAD51C, GMPPB, PCNA, RABL3, CTXN1, SLC7A5, GART, RMI1, MEA1,
PSMC2, E2F4, VMA12, NQO2, U2AF1, CD320, UHRF1, CTSG, MPRIP, RILPL2, TCP1, MCUR1, TXNL4A, USP32, MRPS15, CIRBP, IPO9, CENPA, CENPI, ALDH1L2, ZNF511, PDCD10, PLXNC1, BUB3, EFHD2,
HES6, NCAPD3, RFC5, LDHA, CCAR2, SCAF8, NCAPD2, RBL1, FANCI, HIRA, BTBD3, UBTF, PTGES2, CCNF, SLAIN2, RHBDD2, LSM2, DARS2, MRM1, PPP1CA, YEATS4, MRPS7, PITPNB, CACYBP, DHX9,
UTP18, TTF1, LTV1, LAS1L, CAMKK2, NEMP1, KPNA4, CDCA2, EEF1E1, PAICS, SLC19A1, TBX3, SLC25A11, PSMA4, NDUFB7, TBC1D1, SLC38A1, TECR, CCZ1B, MAPKAPK3, PSMG1, CCNB2, ATP5PD, NCAM1, NOL6,
NFYC, CENPB, TP73, HNRNPUL1, MIS18A, HSPA9, ZDHHC12, USP39, INCENP, POLE2, IPO5, TARDBP, OXCT1, GET3, HNRNPUL2, UBE2E3, IPO8, BAZ1A, SERBP1, CCT3, HSP90AB1, GINS2, RAB43, SPIB, PDIA6,
E2F1, ANTKMT, SAE1, ATP13A2, CDT1, SPC25, CEP85, CCT2, PPP2CA, TBL3, PGAM4, NUP62, SMPD4, TOP2A, GAPDH, NIF3L1, MRPS11, TPX2, TMX4, EXOSC3, ZWILCH, CLIC4, GSTP1, ASF1B, POLR3K,
CTDSPL2, SDHA, LOC112694756, SFXN1, CMC4, SNRNP40, MTA2, ACYP1, SRPRB, TEDC2, KIF2C, NOP16, TIMM50, PHF10, MYBL2, PSME3, RRP1B, HDDC2, CHMP1A, ACLY, LILRA2, PAQR4, XRCC4, MRPS18A, E2F2,
HNRNPAB, AUNIP, KIF4A, SATB1, NUDT1, POLA1, CDC27, SKA2, NDUFAB1, EIF5AL1, XRN2, SLC16A1, ASF1A, SMIM7, EIF4A1, SMC3, NUDT8, WDR4, TICRR, TLNRD1, CTPS1, SUV39H1, CAP1, TUFM, NDUFA12,
COPRS, TOMM5, MRPL41, HNRNPH1, CMPK2, DNAJC5, CYRIB, GFUS, RAB7A, TIMM21, VANGL1, BAZ1B, PARP2, PARP1, MRPL38, PXMP2, E2F3, DDIAS, AHCTF1, SLC43A3, WEE1, IER3IP1, DCTD, NDUFA6, MPV17L2,
E2F7, SF3A3, TMED9, CLPP, LONP1, TOR2A, ETS2, MAD2L2, DHCR7, VKORC1L1, CBX5, RUVBL1, EIF5, BCLAF1, NCAPH, ECHDC1, COA4, FLAD1, GPAA1, UBE2A, SEC13, ATG101, TOP1, IDH1, DTD1,
DNAJB11, SPAG5, FCGR1A, FDFT1, DNAJC10, CD2BP2, HAUS1, KIF11, TNFAIP8, CLTA, NCOA5, NTMT1, HELLS, CBX1, RPP25, SNRPG, ANP32E, RAD51D, TALDO1, COMMD3-BMI1, ATP1A4, SIRT1, VAV3, ACD, CHRAC1,
PRADC1, IL6R, RPA3, SRSF3, EZH2, PTPN13, C2orf69, BFAR, PSPC1, CENPM, POP7, MRPL30, CLN6, DTL, BCAT1, SNRPB, PRELID1, LSM3, HAX1, AGPAT2, DCTPP1, NT5DC2, TUBA1B, SRSF1, TCF19,
STT3B, NABP2, MAZ, FDPS, ANO6, GGCT, PSMD4, PLK4, SLC29A1, MCM3, ORC6, PCK2, EXOSC8, MCM8, LDLR, UNG, PPP4R3A, LMNB1, GMNN, SLC35D1, SF3B2, SMNDC1, DGCR8, CSE1L, ZNRD2,
TONSL, SFXN4, CDC25B, API5, MSH6, C19orf25, PRC1, MEF2C, KHDRBS1, FARSB, CCNB1, TPI1, HNRNPC, MRPL35, ENOPH1, ABCD3, STT3A, SASS6, MELK, MRPL4, DAZAP2, FKBP4, PPP1R14B, NONO, HMGB3,
KPNA2, SPCS2, TINF2, MYDGF, POC1A, UTP14A, KEAP1, EXO1, NOM1, CENPH, RAD54L, RAD21, G3BP2, LLPH, GFM1, LIN9, NSD2, SGTA, CYB5B, RANGAP1, MAD2L1, POLR2E, SMC1A, CASP7, E2F8,
WNK1, SKA1, USP37, HADH, LPCAT1, BUD31, PPID, FAM120A, ANAPC15, CPSF2, TRA2B, TTF2, XRCC5, HAUS8, C12orf75, RCC2, HMGN2, PPAN-P2RY11, WDR5, CCDC167, CIAO2A, ATP5F1A, SET, INAFM2, TUBA1C,
GK, SREBF1, UBE2I, MTFR2, HNRNPK, NCS1, ATP5F1D, SENP1, SPOCK1, DDX24, YWHAG, NOL12, MRPS9, IFT25, RRM1, CCNE2, RBM4, NSUN5, SLC39A8, NTHL1, KIF5B, PKM, SLC37A4, DPM1, NQO1,
ADCY8, CDCA5, SIGMAR1, GTF3A, CCDC124, CZIB, DBF4B, SAP130, UTP11, PKMYT1, KIF20A, YWHAB, PTTG1, DDX54, TRMT6, MLEC, SRSF4, TMEM109, STIL, MYG1, WARS1, ARCN1, MCM10, RFC2, AK6,
POLR2L, RAB35, FANCA, ZNF714, TOMM22, POLR2D, WDR43, DUT, AURKA, PAQR3, PKP4, RTEL1, BLM, PIMREG, REEP4, SOD1, CHEK1, BNIP1, JPT1, DNAJC8, ACTL6A, MAPRE1, LRP8, WDR82, COQ3,
BRIP1, ATAD5, NUP188, PSMC4, DNAJC7, GPNMB, PITHD1, SPATA13, WDR77, PHGDH, S1PR3, RANBP1, KPNB1, SART1, LRRC59, NUP50, DEPDC1B, XRCC6, TFDP1, FUS, RNASE7, SMARCD2, UPF1, TUBB4B, DSN1,
C9orf40, PDHA1, UBR7, VPS72, POMP, GNPAT, DYNC2I2, HMMR, DR1, CCNE1, TRIM28, NUF2, APOBEC3B, SPINDOC, SEC24C, ECT2, SMARCD1, SCLY, ATP5F1B, AP2M1, SRSF7, CEP97, POLR3E, DDX56, STIP1,
ACOT7, ABHD11, SF3B3, VDAC3, COPS3, RASSF1, CENPS-CORT, BRI3BP, NREP, JMJD8, POLD3, NSUN2, KNTC1, MRPL15, RPF2, DPEP2, ARTN, ATIC, SUZ12, ADRM1, INO80E, EMC8, BRCA1, JDP2, KIF23,
CTCF, TRIP13, SLC7A1, KIF2A, RFC4, SUCLG2, MRPL37, PRPF38B, APEX2, DHX15, DBI, ARMC6, NOP14, HSPD1, FIGNL1, MYO19, WBP4, ATP5MC3, SOD2, NAP1L4, RAB33B, RPL36AL, SCLT1, SLC25A10, ATP2A3,
ZWINT, CCT5, GLOD4, NAT10, DTYMK, CDC6, CENPO, NELFB, NRM, FBXO5, DEPDC1, TSR1, SPNS3, HJURP, HNRNPF, TMA16, HNRNPL, COQ10B, PWP1, ILF2, ACTMAP, DSCC1, HNRNPH3, CTNNA1, ZNF584,
ORC3, LRR1, HAUS7, BCL2L12, CD151, TMEM221, RFWD3, ASS1, EME1, UQCC2, ARL6IP4, CSNK2A2, DNAJB1, PHB2, LOC102724560, PSMC6, PHTF2, NDUFS2, CHCHD1, TEDC1, NEDD1, URB2, NUP58, BZW1, CHCHD2,
MZT2A, GNL3, RBM17, DKC1, CKS1B, PSMA7, METAP1, DPP3, NCAPG2, LAMP1, PSPH, CHD4, RHOA, PSMD8, PRCC, U2SURP, SUB1, PRDX1, ERCC6L, SAMD1, PDE4A, GOT2, IDH3B, RCCD1, DIS3L,
PAK1IP1, RAD54B, GATAD2A, FKBPL, TPM3, SMARCA4, DDX5, SLC25A32, TNPO3, SLC20A1, SLC3A2, PTPN7, ANXA2, SLC39A10, BRCA2, SLC7A8, SLC1A4, RACGAP1, KIF14, LACTB2, ENSA, CENPF, RABL6, GNB1, TACO1,
SRRM1, MARS1, MED22, RPRD1B, UBE2L3, SEC61A1, TOMM40, B4GALT2, PRIM1, DYNC1LI1, PFKL, RBM28, DBNDD2, CEBPZ, PHF13, FKBP3, NOL10, NDUFB8, ALDH9A1, DDX39A, SNX5, PHIP, EXOSC9, RALY, DMAC2,
ARHGAP19, PPP5C, HPRT1, CAND1, RBM8A, IVNS1ABP, RAB14, GPSM2, MAPRE2, CDYL, SUPT16H, CTSC, DHPS, RAVER1, DIAPH1, KIF15, ALG5, RBM12, PARPBP, PSMD7, PA2G4, LRRC20, TIMM10, HSPA4, ELAC2,
PSMD3, LPGAT1, NUSAP1, YKT6, SNRNP25, GALE, ASNS, CENPW, EIF3K, METTL1, CELF2, PSMA3, CEP78, TOPBP1, MAPK6, ARFGAP2, SLC25A5, TMEM97, MYL12A, TPGS2, WT1, RPF1, KIF24, PPP1CC, SIVA1,
SNRPD2, GPATCH4, DNAJC11, CDCA7L, AURKB, PRPS1L1, TYMS, SLC71A2, CCNA2, RANGRF, FUT7, GTPBP6, NCAPG, SKA3, TAF15, H3-3B, HOXA13, DYNLL1, SEC24D, PHF20L1, HSBP1, ZNF83, PPIG, FAM20B, LMNB2,
PUS1, ZNF684, EIF4G1, PLIN4, ZNF593, PIP4P2, VTA1, ILKAP, CCDC15, PLP2, MTHFD1L, MRPS34, IMMT, PRKD3, MAK16, MRPL54, ATP2A2, ANP32B, SELENOT, DDX19A, PDAP1, ERVK3-1, GINS1, TAF9B, SCD,
RAB5IF, GSK3A, ARHGAP11A, KRT10, DCPS, RAD51, CARS1, SAXO6, RUMY1, TSLIG3A, DONSON, MRPL12, PLEKHG2, UBA2, TUBGCP3, SNU13, SOCS2, POLR2I, PSMD11, CDK2, C1orf198, MRPL13, GNB2, KPNA3, SETD3,
TCOF1, CDCA4, CYREN, PSMC3, PMAIP1
